# AB-78-RM53_10uM

Organism: Homo sapiens
Source: Harmonizome dataset NIBR DRUG-seq U2OS MoA Box Gene Expression Profiles
Set type: drug perturbation
Association: gene-drug perturbation associations by differential expression of gene following drug perturbation
Measurement: gene expression by RNA-seq

Dose=10uM, Nifedipine, Calcium Channel Blockers;Antioxidants targeting CACNA1C, CACNA1D, CACNA1S, CACNA1H, CACNA1E, CACNA1A, CACNB1, CACNB4, CACNG1 (Novartis, 4485)

Increased expression (80):
- EIF4EBP1 (eukaryotic translation initiation factor 4E binding protein 1)
- KISS1 (KiSS-1 metastasis suppressor)
- TSTD1 (thiosulfate sulfurtransferase like domain containing 1)
- RPL18A (ribosomal protein L18a)
- RPLP2 (ribosomal protein lateral stalk subunit P2)
- TIMP1 (TIMP metallopeptidase inhibitor 1)
- RPS5 (ribosomal protein S5)
- FAU (FAU ubiquitin like and ribosomal protein S30 fusion)
- ATP6V0B (ATPase H+ transporting V0 subunit b)
- RPL28 (ribosomal protein L28)
- SAA2 (serum amyloid A2)
- TGM2 (transglutaminase 2)
- GUK1 (guanylate kinase 1)
- RPL18 (ribosomal protein L18)
- RPL36 (ribosomal protein L36)
- RPS21 (ribosomal protein S21)
- UQCR11 (ubiquinol-cytochrome c reductase, complex III subunit XI)
- PHGDH (phosphoglycerate dehydrogenase)
- RPS11 (ribosomal protein S11)
- RPS9 (ribosomal protein S9)
- RPS19 (ribosomal protein S19)
- RPS3 (ribosomal protein S3)
- NPC2 (NPC intracellular cholesterol transporter 2)
- RPS15 (ribosomal protein S15)
- SSR4 (signal sequence receptor subunit 4)
- RPL13A (ribosomal protein L13a)
- RPL27A (ribosomal protein L27a)
- ITGB5 (integrin subunit beta 5)
- RPL31 (ribosomal protein L31)
- RPS29 (ribosomal protein S29)
- RPL19 (ribosomal protein L19)
- MRPL13 (mitochondrial ribosomal protein L13)
- RPL37 (ribosomal protein L37)
- RPL38 (ribosomal protein L38)
- CD63 (CD63 molecule)
- DNPH1 (2'-deoxynucleoside 5'-phosphate N-hydrolase 1)
- RPL35 (ribosomal protein L35)
- DPM3 (dolichyl-phosphate mannosyltransferase subunit 3, regulatory)
- C19orf33 (chromosome 19 open reading frame 33)
- LSM7 (LSM7 homolog, U6 small nuclear RNA and mRNA degradation associated)
- SLC3A2 (solute carrier family 3 member 2)
- RPLP1 (ribosomal protein lateral stalk subunit P1)
- MYL2 (myosin light chain 2)
- TMEM45A (transmembrane protein 45A)
- POLR2I (RNA polymerase II subunit I)
- CD59 (CD59 molecule (CD59 blood group))
- PYCR1 (pyrroline-5-carboxylate reductase 1)
- FES (FES proto-oncogene, tyrosine kinase)
- FAHD2B (fumarylacetoacetate hydrolase domain containing 2B)
- MZT2A (mitotic spindle organizing protein 2A)
- RPS18 (ribosomal protein S18)
- SCG5 (secretogranin V)
- KRT18 (keratin 18)
- DNPEP (aspartyl aminopeptidase)
- ATP5IF1 (ATP synthase inhibitory factor subunit 1)
- VPS28 (VPS28 subunit of ESCRT-I)
- RPL35A (ribosomal protein L35a)
- HDAC5 (histone deacetylase 5)
- ITPA (inosine triphosphatase)
- GPAA1 (glycosylphosphatidylinositol anchor attachment 1)
- POLR2L (RNA polymerase II, I and III subunit L)
- NDUFA3 (NADH:ubiquinone oxidoreductase subunit A3)
- TNNI3 (troponin I3, cardiac type)
- TM4SF1 (transmembrane 4 L six family member 1)
- ABHD14A-ACY1 (ABHD14A-ACY1 readthrough)
- SCAND1 (SCAN domain containing 1)
- RHOC (ras homolog family member C)
- MZT2B (mitotic spindle organizing protein 2B)
- SHMT2 (serine hydroxymethyltransferase 2)
- RPS10 (ribosomal protein S10)
- ZNF593 (zinc finger protein 593)
- NDUFA7 (NADH:ubiquinone oxidoreductase subunit A7)
- C6orf15 (chromosome 6 open reading frame 15)
- PSMG3 (proteasome assembly chaperone 3)
- COX6B1 (cytochrome c oxidase subunit 6B1)
- RPL15 (ribosomal protein L15)
- TRPM3 (transient receptor potential cation channel subfamily M member 3)
- ECI1 (enoyl-CoA delta isomerase 1)
- RPS16 (ribosomal protein S16)
- SLC1A5 (solute carrier family 1 member 5)

Decreased expression (38):
TMSB4X RRM2 TUBB2A TPM1 DHRS2 TPI1 CPA4 PFDN1 ANXA2 MAGED1 CLDN4 PGK1 BABAM2 CNN1 AP1M2 HSPB1 SRSF3 S100A2 PDLIM1 MARCKSL1 HR POTEF STMN1 CLU SLC25A21
CAVIN1 CALB2 FTSJ1 YWHAQ HNRNPA2B1 FYN KPNB1 SLC25A44 KRT80 KRT75 EDARADD UBE2C ADI1

Link: https://pubchem.ncbi.nlm.nih.gov/compound/4485
